# CPC006 PC3 6H-mln2238-10.0

Organism: Homo sapiens
Source: Enrichr library LINCS L1000 Chem Pert
Set type: genes differentially expressed after treatment with a drug or compound
Resource: https://clue.io/

Up-regulated or higher (90):
- KCND3 (potassium voltage-gated channel subfamily D member 3)
- KDM4C (lysine demethylase 4C)
- ADCYAP1 (adenylate cyclase activating polypeptide 1)
- KRT12 (keratin 12)
- AMT (aminomethyltransferase)
- DICER1 (dicer 1, ribonuclease III)
- ADH5 (alcohol dehydrogenase 5 (class III), chi polypeptide)
- BSPRY (B-box and SPRY domain containing)
- CFH (complement factor H)
- ZNF586 (zinc finger protein 586)
- DPM2 (dolichyl-phosphate mannosyltransferase subunit 2, regulatory)
- NREP (neuronal regeneration related protein)
- DVL1 (dishevelled segment polarity protein 1)
- CDHR1 (cadherin related family member 1)
- MELK (maternal embryonic leucine zipper kinase)
- DDX28 (DEAD-box helicase 28)
- ALDOB (aldolase, fructose-bisphosphate B)
- KLK8 (kallikrein related peptidase 8)
- MAP4K5 (mitogen-activated protein kinase kinase kinase kinase 5)
- BCL6 (BCL6 transcription repressor)
- PTK2B (protein tyrosine kinase 2 beta)
- DNAI2 (dynein axonemal intermediate chain 2)
- C2orf42 (chromosome 2 open reading frame 42)
- ERG (ETS transcription factor ERG)
- LOXL1 (lysyl oxidase like 1)
- DCLK1 (doublecortin like kinase 1)
- KIF2A (kinesin family member 2A)
- PPP1R9A (protein phosphatase 1 regulatory subunit 9A)
- EP300 (EP300 lysine acetyltransferase)
- HNF4G (hepatocyte nuclear factor 4 gamma)
- C5 (complement C5)
- CORIN (corin, serine peptidase)
- HSP90B1 (heat shock protein 90 beta family member 1)
- CCDC59 (coiled-coil domain containing 59)
- TMEM97 (transmembrane protein 97)
- NPHP4 (nephrocystin 4)
- BBX (BBX high mobility group box domain containing)
- POLG2 (DNA polymerase gamma 2, accessory subunit)
- AMZ2 (archaelysin family metallopeptidase 2)
- MTA2 (metastasis associated 1 family member 2)
- IVD (isovaleryl-CoA dehydrogenase)
- JUN (Jun proto-oncogene, AP-1 transcription factor subunit)
- ZWILCH (zwilch kinetochore protein)
- DSG2 (desmoglein 2)
- PTMA (prothymosin alpha)
- ABR (ABR activator of RhoGEF and GTPase)
- RITA1 (RBPJ interacting and tubulin associated 1)
- DGCR11 (DiGeorge syndrome critical region gene 11)
- ATP6V0C (ATPase H+ transporting V0 subunit c)
- FAH (fumarylacetoacetate hydrolase)
- AGO2 (argonaute RISC catalytic component 2)
- HSPH1 (heat shock protein family H (Hsp110) member 1)
- HOMER2 (homer scaffold protein 2)
- C11orf71 (chromosome 11 open reading frame 71)
- PNOC (prepronociceptin)
- CNGB3 (cyclic nucleotide gated channel subunit beta 3)
- SMC1A (structural maintenance of chromosomes 1A)
- PITPNM1 (phosphatidylinositol transfer protein membrane associated 1)
- ERLIN1 (ER lipid raft associated 1)
- PDK3 (pyruvate dehydrogenase kinase 3)
- C6orf62 (chromosome 6 open reading frame 62)
- LAMC3 (laminin subunit gamma 3)
- IDUA (alpha-L-iduronidase)
- PRCP (prolylcarboxypeptidase)
- EML3 (EMAP like 3)
- AP2S1 (adaptor related protein complex 2 subunit sigma 1)
- MNAT1 (MNAT1 component of CDK activating kinase)
- ATP6V0A1 (ATPase H+ transporting V0 subunit a1)
- UBE2C (ubiquitin conjugating enzyme E2 C)
- APOE (apolipoprotein E)
- BFSP2 (beaded filament structural protein 2)
- CENPC (centromere protein C)
- CNTN1 (contactin 1)
- DUSP7 (dual specificity phosphatase 7)
- COL11A2 (collagen type XI alpha 2 chain)
- IGHM (immunoglobulin heavy constant mu)
- CAPN10 (calpain 10)
- POLD4 (DNA polymerase delta 4, accessory subunit)
- STIMATE (STIM activating enhancer)
- GPRASP3 (G protein-coupled receptor associated sorting protein family member 3)
- CEP104 (centrosomal protein 104)
- TAF4 (TATA-box binding protein associated factor 4)
- DTL (denticleless E3 ubiquitin protein ligase adapter)
- LAP3 (leucine aminopeptidase 3)
- AKAP8L (A-kinase anchoring protein 8 like)
- COPZ2 (coat protein complex I subunit zeta 2)
- GTF2H2B (general transcription factor IIH subunit 2B (pseudogene))
- OGFOD3 (2-oxoglutarate and iron dependent oxygenase domain containing 3)
- TFDP2 (transcription factor Dp-2)
- CAPN11 (calpain 11)

Down-regulated or lower (86):
ABCG1, ACSBG1, ADAM20, ADK, AKAP9, AKR1C1, AKT3, ALX3, ARID3B, ASB1, ASGR2, ASMT, ATP2B1, ATP2B3, ATP6V1F, AURKA, B3GALT2, BAIAP2, BCAT1, BHLHE40, BMP7, BNIP3L, C2, CA14, CACNA1I,
CACNA2D1, CCDC40, CCN2, CD33, CD68, CDC14B, CDH8, CDK5RAP3, CENPM, CHIC2, CHN2, CHRNG, COPB2, CROCCP3, CTNNA1, CTTN, CYLD, DAXX, DCAF6, DDX3X, DHRS2, DIPK2B, DLEC1, EN2, EPHA3,
ERAP1, FDFT1, FFAR2, FH, FOXG1, FXYD6, GPD2, GPR161, HCN2, HLA-DMA, HPCAL4, IDH1, IPO13, KDELR2, KIF14, LINC01565, LPGAT1, LSR, MAPKAPK2, MTERF3, NPR1, NR1H2, NRAS, NUP133, PCM1,
PRKACA, PSMG1, RAC2, RBM6, RFX5, RUVBL1, SEC61A2, STAT5B, TRAPPC6A, ZNF821, ZNF83
